# Tazarotene

Organism: Homo sapiens
Source: Enrichr library LINCS L1000 Chem Pert Consensus Sigs
Set type: genes differentially expressed after treatment with a drug or compound
Resource: https://maayanlab.cloud/sigcom-lincs/#/Download

Up-regulated or higher (247):
JPT1, MYLK, NRIP1, RFC2, ERGIC3, YPEL5, HOXA5, SLC44A4, MS4A6A, NQO1, NBL1, CPM, GDF15, CXCL6, DENND4C, LTA4H, FGR, PGD, PRKCB, AGR2, CTSK, PCNA, EPCAM, CCL5, DNTT,
GSAP, UGP2, MTMR11, NMB, MDK, AKAP7, LY86, TREM1, HLA-DQA1, MICB, LIMCH1, SKAP2, IGFBP2, PLTP, TNFSF13, MMD, CPB1, CD46, SMAGP, CTSS, TAF7, MAN1A1, CD300A, FCGR3B, CASP10,
FUCA1, RPN2, AKAP12, GNPTAB, TNFAIP8, ADAM9, ZNF184, VCAM1, ARPC3, MCOLN1, TNFAIP3, PGAM1, IFITM1, AGA, TRIM22, CSTB, PSME1, CCNE2, VAMP5, PARD3, BCL2A1, POLR1D, HS3ST2, ALDH1A3, B4GALT5,
RNASET2, PSAP, CD53, EYA2, MS4A4A, PLIN2, DEFB1, RBPMS, NAGK, C1S, PLAT, MBOAT7, AMIGO2, LAMA3, KANK2, PTGES, PARP4, OLR1, ZKSCAN1, CEACAM5, PBX1, AMACR, LCN2, OAS2, HERC5,
SPARC, GZMA, RIT1, MRPS16, RARRES1, LILRA2, MMP12, ACTA2, CXCL12, DNAJC12, LXN, SOAT1, SLC15A2, BNIP3L, ELF3, GEM, DHRS3, AKR1B1, CETN2, KRT19, GZMH, TCF21, ALDH1A2, FOXG1, BHLHE41,
THBS2, ADH5, ERAP2, TXNDC9, LY96, SRPX2, DACH1, JCHAIN, TNFSF10, P4HA1, TNFAIP2, HTR2B, LGALS1, MGP, CDK19, PLBD1, CHRDL1, NEDD9, CLDN10, F8, MARCO, MYB, CCL18, CEACAM6, CYP1B1,
TXNIP, DHRS2, PROM1, CRYBG1, TMEM230, LYVE1, HEXB, MOXD1, CD52, TCIM, MYLIP, TLR4, SH3YL1, DDOST, SAT1, SUOX, ITK, INPP4B, TRIOBP, FXYD3, PDGFRA, MYH11, ARAP2, SORL1, BAALC,
SERPINB6, F2R, TGM2, AKR7A2, PTGIS, TMEM100, OAS1, ST6GALNAC5, CAMK2N1, TACSTD2, SRGN, KRT18, LCK, TSPAN5, PPP2R3C, LBH, MMP7, HOPX, SPRR3, AFF1, IFI16, UPK3B, FCGR2B, PCYOX1L, RBM47,
PELI2, PPARG, IL2RB, CCL20, C1R, WASHC4, AKR1C3, DSTN, FKBP11, HSPA8, LDB2, CFD, NPC2, ADD3, FCGR2C, KDM3A, ADGRE5, SAMD9, MLF1, TFPI, NR2F1, MMP1, TFPI2, CTSH, APOBEC3G,
DCN, POLD4, HLA-DMB, DDIT4, FBP1, VIM, ARPC5, GYPC, KRT13, RASGRP1, CYBA, NCK1, IKBKE, DNAJB1, TRIM38, FBLN5, MAGEB2, DEPP1, SFTPA2, HLA-DPB1, MEIS2, GALNT12

Down-regulated or lower (243):
A1CF ABHD6 ACKR3 ACTA1 ACTN2 ADCY1 ADGRG2 AGT AHNAK2 AHSG ALB AMOTL2 ANPEP APOA1 APOA2 APOB APOC3 ARG1 ARNT2 ARPP19 ASGR2 ASS1 ATP1A2 ATP6V0A1 AXL
AZGP1 BEX1 BEX3 CA2 CADM1 CALML5 CAMSAP2 CAP2 CAPN15 CAV1 CBS CCL19 CD40 CD44 CD93 CDC20 CDCP1 CDH1 CDSN CFH CHAC1 CHGB CHI3L1 CKM CLC
CLCN4 CLTB CLU COL11A1 COL15A1 COL16A1 COL18A1 COL9A2 COL9A3 COMP COPS5 CPE CRP CSF2RB CSRP3 CXCL14 CXCL2 CXCL9 CYP26B1 DEGS1 DIO1 DLC1 DMD DNAJB6 EDN1
EEF1A2 ELN ENPP1 EPB41L4B EREG EXT1 F3 FABP5 FADS2 FADS3 FASN FBXO2 FGA FGF9 FKBP4 FLG FLNC FSCN1 FST FXYD1 G0S2 GADD45A GALNT2 GRB10 GRB14
HACD2 HRAS HSPG2 ID1 IDE ILKAP INA INHBB IRS1 ITGA6 ITGB4 ITPKB KLHL41 KLK5 KRT14 KRT17 KRT5 KRT81 L1CAM LAMB3 LAMP5 LBP LDB3 LRP8 LRRC15
LYPLA1 MAMLD1 MAP7D1 MATN2 MCAM MEST MET MICAL2 MMP9 MRPL12 MRPL15 MT1E MT1F MT1G MT1H MT1M MT1X MXRA5 MXRA8 MYO1B MYOT NELL2 NOP16 NOTCH1 NPIPB3
NPTX2 NRCAM NTRK2 NVL OLFM1 ORM1 OXA1L PCCB PCSK1N PDLIM7 PEG3 PFN2 PGF PHLDA2 PID1 PLEC PLEKHM1 PLK1 PLS3 PLVAP POLR3E PON3 PPP1R1A PPP5C PTGS2
PXDN PYGM RBP4 REEP1 RELB RGCC RGS13 RGS16 RHOBTB3 RRP12 RRS1 RTN2 S100B SAMD4A SCG5 SCGB1D2 SCGB2A1 SCGB2A2 SERPINA1 SERPINA6 SERPINB2 SERPINC1 SEZ6L2 SH3BP4 SLC30A1
SLC38A1 SLC39A14 SLC7A5 SMTN SNAI2 SNAP25 SOX9 SRM STAP1 STEAP3 STMN2 SUPV3L1 SWAP70 SYBU TENM3 TENT4A TFR2 TGFBI THBD TM4SF4 TMPRSS3 TNC TNFRSF12A TNNC1 TNNT1
TP53BP2 TPPP3 TPSAB1 TPSB2 TRAPPC3 TRIB3 TTN TTR TUBA4A TXLNA UCK2 USP13 UTP11 VANGL1 VTN ZIC1 ZNF395 ZNF532
